BRD-K44916273
Homo sapiens, Harmonizome dataset LINCS L1000 CMAP Chemical Perturbation Consensus Signatures

Set type: small molecule perturbation
Association: gene-small molecule associations by differential expression of gene following small molecule perturbation
Measurement: gene expression by L1000 assay

Decreased expression (1):
GAPDH
